CPC006 VCAP 24H-BRD-A36630025-0.35
Homo sapiens, Enrichr library LINCS L1000 Chem Pert

Set type: genes differentially expressed after treatment with a drug or compound
Resource: https://clue.io/

Up-regulated or higher (155):
DCAF11, STAC, HTR5A, CFLAR, RANBP2, COIL, CA5BP1, CARD10, NTRK2, MLN, BTD, ABLIM1, DYRK2, CRYZ, IGFBP1, NPBWR2, ATF2, AIRIM, LSM14A, LPCAT4, ABI2, DDX28, PMPCA, ENPP1, HS3ST1,
CTRL, ABCE1, EPS8, COX7B, PTPRC, PRPH, GHR, KCND3, BCL2L13, ARMC6, ZWILCH, DGCR6L, TF, ZWINT, NR2F6, FOXN3, SYK, ACAT2, WSB1, CLDND1, GTF2F1, ANKRD12, ANKRD2, ATP5MJ, CD81,
IGHM, TSC22D3, TAX1BP1, NRF1, EIF3B, DNAH6, HLA-DRA, SKIC2, CDKN2D, CACNA1I, CNKSR1, CNPPD1, NRP1, ETAA1, CALD1, MARS1, PNLIPRP2, PLPBP, APMAP, EPRS1, HEXB, ACTL7A, ST3GAL6, ACSL1, CAMK2B,
EYA2, ABCA1, CALCRL, PREPL, DDB2, SATB1, ALDH1A2, ZXDB, HYMAI, CAV1, CDKN2A, DSC2, HCCS, DDIT4, NR4A3, MRPS16, RBCK1, CCDC6, AP2B1, DXO, CLEC1B, EP300, ZXDC, CDC14B, ITGB3,
CLEC10A, ANKMY1, KRT31, ANO10, TDRD3, SPAG7, CARD8, COPZ2, PMP22, BABAM2, YIPF1, KDR, BAP1, CARTPT, CLN3, FAM182B, EDEM3, CNOT1, JMJD7, TMEM230, LEPR, APLNR, AKR1C3, GAPDH, NOP14-AS1,
AURKA, PTPN22, MSX1, HAX1, ITCH, ALOX5AP, AGPAT4, PKIG, ENTPD4, CCNA2, P2RY2, CD8B, TANC2, PSMB10, TCF12, KAZN, BEX4, CAPN10, ALDH1L1, CD247, GTF2E2, BMP3, LHCGR, CASKIN2, AASS,
CERS4, SND1-IT1, APOE, ADCY9, CAV2

Down-regulated or lower (167):
FCGR2C CLK4 TMEM242 CR2 DPYS CPNE1 EIF1 ZMYM2 INTS3 NPC1 PRKACA ALCAM ZP2 GZMA DRD3 CSPG5 ZPBP FOLR1 VPS72 ZYX BABAM2 DPP6 YJU2 KCNF1 HAO2
BMP1 POLR1HASP DTNA ZNF84 HAUS6 COG7 HS3ST1 IL1R1 TENT4A DSG2 CLPTM1 CCNP ELOVL1 CLINT1 PMVK ZMYND11 MSH6 CASC3 LPGAT1 CABIN1 MRPL19 GNA11 GART RAP2A ZNF839
UBE3B ATP2C1 ADRB2 RRP8 DTNB ANXA2 BLTP2 CDC42 ALDOA ZZEF1 ANXA2P3 GCNT3 ATG12 NIPSNAP1 FN1 QTMAN FERMT2 DEPDC5 DAXX BAHD1 ZNRF4 CTNNA1 FLNB DKC1 ZSCAN16
AGK FGB ICA1 CDV3 FBN1 P4HA2 CTTN BAD GRAMD4 ASB9 ODR4 CADM3 THAP11 CCDC7 EDA ZNF93 APC2 BATF GFRA2 H4C4 CROCC APBA2 ANKRD36BP2 ATP9A PAICS
NPY4R FKBP4 ITGB5 RBM6 FUBP3 HTATSF1 SNTB2 CIB2 DICER1 AMZ2 LINC00115 DNAJC24 JADE2 GYG2 HMGCR DOC2B ASAP3 SMNDC1 ZNF79 MFNG HAUS5 SPTAN1 SEC61A2 INKA2 ELOA
CYP2W1 GABRR2 ZNHIT1 RRP12 PGRMC1 APBB2 ADAMTS2 AGFG1 ARFIP1 NAXD FLII ACSL5 ZSCAN12 HGF CACFD1 FGFR2 ZNHIT6 PTPRJ GBP1 CRLF2 AMH ANKLE2 URI1 ZRSR2 ABHD2
CASP1 ATP2B4 DLGAP1 GOLPH3L SEC22B ATM H2AZ2 SESN1 GSK3A GAS6 CAPN2 APOOL GCAT NIBAN1 AKR1C1 AIF1 TAFAZZIN
